# CRCGN016_MCF10A.WT.HP_24H:F16

Organism: Homo sapiens
Source: Harmonizome dataset Carcinogenome Chemical Perturbation Carcinogenicity Signatures
Set type: small molecule perturbation
Association: gene-small molecule perturbation associations by differential expression of gene following small molecule perturbation
Measurement: gene expression by L1000 assay

BRD-K88965984 100.97 um perturbation at 24 h in MCF10A.WT.HP (Carcinogenome)

Increased expression (50):
EPHB2, MKNK1, CNPY3, CXCR4, COMP, PGGHG, LGALS8, SLC11A2, SYNE2, DNAJB2, BAX, AARS1, TSKU, CDKN2A, TRPM2, SYNGAP1, CD53, ZNF692, EML3, SCRN1, C1QA, NFIL3, RELB, P4HTM, AP1B1,
CAPNS1, DNM1, NPLOC4, ZNF589, CDK5RAP3, HCLS1, LAPTM5, AKT1, C1QB, ALOX5AP, LMNB1, ATP5MC1, SULT2B1, DLST, DENND4B, UGT2B17, MAVS, KPTN, METTL3, ADRB2, SLCO2B1, PDLIM1, PADI1, ANKFY1, CLEC16A

Decreased expression (43):
- PSMB8 (proteasome 20S subunit beta 8)
- TM9SF3 (transmembrane 9 superfamily member 3)
- HMG20B (high mobility group 20B)
- HAT1 (histone acetyltransferase 1)
- EXOSC4 (exosome component 4)
- MSMO1 (methylsterol monooxygenase 1)
- GDF15 (growth differentiation factor 15)
- PPP2R3C (protein phosphatase 2 regulatory subunit B''gamma)
- TIPARP (TCDD inducible poly(ADP-ribose) polymerase)
- RPN1 (ribophorin I)
- MTFR1 (mitochondrial fission regulator 1)
- MAPKAPK3 (MAPK activated protein kinase 3)
- VDAC1 (voltage dependent anion channel 1)
- TIMP1 (TIMP metallopeptidase inhibitor 1)
- EI24 (EI24 autophagy associated transmembrane protein)
- XPNPEP1 (X-prolyl aminopeptidase 1)
- AGL (amylo-alpha-1,6-glucosidase and 4-alpha-glucanotransferase)
- TOMM34 (translocase of outer mitochondrial membrane 34)
- GRINA (glutamate ionotropic receptor NMDA type subunit associated protein 1)
- ABCC5 (ATP binding cassette subfamily C member 5)
- MOK (MOK protein kinase)
- SERPINA7 (serpin family A member 7)
- ATP6V0B (ATPase H+ transporting V0 subunit b)
- CAB39 (calcium binding protein 39)
- NKAPD1 (NKAP domain containing 1)
- FKBP14 (FKBP prolyl isomerase 14)
- TBPL1 (TATA-box binding protein like 1)
- PDE1A (phosphodiesterase 1A)
- ILKAP (ILK associated serine/threonine phosphatase)
- GOLT1B (golgi transport 1B)
- ANXA10 (annexin A10)
- MAP4K4 (mitogen-activated protein kinase kinase kinase kinase 4)
- WAPL (WAPL cohesin release factor)
- RFC2 (replication factor C subunit 2)
- DUSP6 (dual specificity phosphatase 6)
- DPY19L4 (dpy-19 like 4)
- MANF (mesencephalic astrocyte derived neurotrophic factor)
- NANS (N-acetylneuraminate synthase)
- PUF60 (poly(U) binding splicing factor 60)
- MATCAP2 (microtubule associated tyrosine carboxypeptidase 2)
- BASP1 (brain abundant membrane attached signal protein 1)
- CNKSR3 (CNKSR family member 3)
- SREK1IP1 (SREK1 interacting protein 1)
